Gene list: CPC005 VCAP 24H-periplocymarin-10.0
Species: Homo sapiens
Database: Enrichr library LINCS L1000 Chem Pert
Set type: genes differentially expressed after treatment with a drug or compound
Resource: https://clue.io/

Up-regulated or higher (108):
DDX28 AMPD1 ADGRE5 CCDC22 PLCB3 COQ8A ABR RASGRP2 ABCC6 CALU ARID3B CA14 ADAMTS7 GRIK1 BTC PSMB8 ACTL8 INSIG1 CDKN2A ACAP1 IGFBP1 CCDC81 FAM131B AGRN ATP5MJ
F8 CFH CDKN2D CALM1 TP53 SIRT3 CA5BP1 PEA15 CCDC144A XBP1 TGFB1 TCF12 HAVCR1 ECPAS ABCA3 APRT PLS1 LGALS4 PTPN22 PLEKHH3 APOO AASS ACTB CETN1 EXOG
BTBD3 PTGDR APOE KIR3DX1 CLEC1B HDAC6 AIMP2 CENPS SLC35F6 DIAPH1 CCDC59 GNG5 CUL4B DTNA PTMA IQGAP1 AHR ADO ALDOA DCAF11 POLD4 ANP32A CSF2RA SPDL1 JPT2
GM2A ABCA2 ASCL1 DFFB PPIL2 ARID5B PRCP CHEK1 APPBP2 DDAH1 ISL1 SPAG7 FOXF1 ASIC2 ABCC8 GTF2E2 ZNF329 FOXI1 CACNA1I AKT1 MUC1 MAPKAPK5 SBSPON CA4 ZC3H7B
C11orf71 CRYZ MIIP AMPD2 DYNLL1 B9D2 CTBP2 SYNGR3

Down-regulated or lower (83):
- ABHD6 (abhydrolase domain containing 6, acylglycerol lipase)
- ADGRE3 (adhesion G protein-coupled receptor E3)
- ADRB2 (adrenoceptor beta 2)
- AFF1 (ALF transcription elongation factor 1)
- AGER (advanced glycosylation end-product specific receptor)
- AGPAT2 (1-acylglycerol-3-phosphate O-acyltransferase 2)
- ALDH18A1 (aldehyde dehydrogenase 18 family member A1)
- ALPG (alkaline phosphatase, germ cell)
- ARFGEF1 (ARF guanine nucleotide exchange factor 1)
- ARHGAP19 (Rho GTPase activating protein 19)
- ARHGAP22 (Rho GTPase activating protein 22)
- ARHGAP35 (Rho GTPase activating protein 35)
- ASRGL1 (asparaginase and isoaspartyl peptidase 1)
- ATP6V1C1 (ATPase H+ transporting V1 subunit C1)
- BAIAP3 (BAI1 associated protein 3)
- BCKDHB (branched chain keto acid dehydrogenase E1 subunit beta)
- C3orf36 (chromosome 3 putative open reading frame 36)
- C6orf62 (chromosome 6 open reading frame 62)
- CASP1 (caspase 1)
- CCHCR1 (coiled-coil alpha-helical rod protein 1)
- CD3E (CD3 epsilon subunit of T-cell receptor complex)
- CDC14B (cell division cycle 14B)
- CDC25A (cell division cycle 25A)
- CDC42 (cell division cycle 42)
- CEP290 (centrosomal protein 290)
- CMAS (cytidine monophosphate N-acetylneuraminic acid synthetase)
- COPB2 (coat protein complex I subunit beta 2)
- COPZ1 (coat protein complex I subunit zeta 1)
- CRY2 (cryptochrome circadian regulator 2)
- DCAF6 (DDB1 and CUL4 associated factor 6)
- DKC1 (dyskerin pseudouridine synthase 1)
- DLEC1 (DLEC1 cilia and flagella associated protein)
- DMAC2 (distal membrane arm assembly component 2)
- DSG2 (desmoglein 2)
- EFCAB14 (EF-hand calcium binding domain 14)
- ENPP1 (ectonucleotide pyrophosphatase/phosphodiesterase 1)
- FAM135A (family with sequence similarity 135 member A)
- FAM234B (family with sequence similarity 234 member B)
- FASTKD1 (FASTK mitochondrial RNA regulator 1)
- GABBR2 (gamma-aminobutyric acid type B receptor subunit 2)
- GABPB1-IT1 (GABPB1 intronic transcript)
- GIT2 (GIT ArfGAP 2)
- GNL3L (G protein nucleolar 3 like)
- GPR161 (G protein-coupled receptor 161)
- GZMK (granzyme K)
- HAO2 (hydroxyacid oxidase 2)
- HDGFL3 (HDGF like 3)
- IDH2 (isocitrate dehydrogenase (NADP(+)) 2)
- IGSF3 (immunoglobulin superfamily member 3)
- IL17RC (interleukin 17 receptor C)
- ITPK1 (inositol-tetrakisphosphate 1-kinase)
- KATNA1 (katanin catalytic subunit A1)
- LOX (lysyl oxidase)
- LYRM1 (LYR motif containing 1)
- MIS18A (MIS18 kinetochore protein A)
- MOG (myelin oligodendrocyte glycoprotein)
- MYH7 (myosin heavy chain 7)
- NPC1 (NPC intracellular cholesterol transporter 1)
- NPEPL1 (aminopeptidase like 1)
- NR3C1 (nuclear receptor subfamily 3 group C member 1)
- NRG1 (neuregulin 1)
- NT5DC2 (5'-nucleotidase domain containing 2)
- P2RY13 (purinergic receptor P2Y13)
- PARD3 (par-3 family cell polarity regulator)
- PCLAF (PCNA clamp associated factor)
- PGRMC1 (progesterone receptor membrane component 1)
- PPP1R15A (protein phosphatase 1 regulatory subunit 15A)
- PPP2R5D (protein phosphatase 2 regulatory subunit B'delta)
- PSMG1 (proteasome assembly chaperone 1)
- PTPRJ (protein tyrosine phosphatase receptor type J)
- REEP4 (receptor accessory protein 4)
- RPA1 (replication protein A1)
- RPP38 (ribonuclease P/MRP subunit p38)
- SEC61A2 (SEC61 translocon subunit alpha 2)
- SMNDC1 (survival motor neuron domain containing 1)
- SNTB2 (syntrophin beta 2)
- SPATA6 (spermatogenesis associated 6)
- STXBP2 (syntaxin binding protein 2)
- TEDC2 (tubulin epsilon and delta complex 2)
- TENT4A (terminal nucleotidyltransferase 4A)
- TIMCC (TIM double twin CX3C motif chaperone)
- TRAPPC6A (trafficking protein particle complex subunit 6A)
- XYLB (xylulokinase)
